Organism: Homo sapiens
Source: Enrichr library LINCS L1000 Chem Pert
Set type: genes differentially expressed after treatment with a drug or compound
Resource: https://clue.io/

Up-regulated or higher (143):
- AAGAB (alpha and gamma adaptin binding protein)
- ABCC6 (ATP binding cassette subfamily C member 6)
- ACAA2 (acetyl-CoA acyltransferase 2)
- ACAT2 (acetyl-CoA acetyltransferase 2)
- ADAM17 (ADAM metallopeptidase domain 17)
- ADAP2 (ArfGAP with dual PH domains 2)
- ADCYAP1 (adenylate cyclase activating polypeptide 1)
- ADM (adrenomedullin)
- AGK (acylglycerol kinase)
- ALOX5AP (arachidonate 5-lipoxygenase activating protein)
- APBA1 (amyloid beta precursor protein binding family A member 1)
- ARFGAP1 (ARF GTPase activating protein 1)
- ARHGAP28 (Rho GTPase activating protein 28)
- ARHGEF2 (Rho/Rac guanine nucleotide exchange factor 2)
- ARIH1 (ariadne RBR E3 ubiquitin protein ligase 1)
- ARL4C (ARF like GTPase 4C)
- AURKA (aurora kinase A)
- BBS4 (Bardet-Biedl syndrome 4)
- BGN (biglycan)
- BHMT2 (betaine--homocysteine S-methyltransferase 2)
- BIN3-IT1 (BIN3 intronic transcript 1)
- BMP10 (bone morphogenetic protein 10)
- BMP15 (bone morphogenetic protein 15)
- BNC2 (basonuclin zinc finger protein 2)
- C10orf95 (chromosome 10 open reading frame 95)
- C11orf71 (chromosome 11 open reading frame 71)
- C1orf35 (chromosome 1 open reading frame 35)
- C1QA (complement C1q A chain)
- C1QB (complement C1q B chain)
- C9ORF38
- CA14 (carbonic anhydrase 14)
- CACNA1D (calcium voltage-gated channel subunit alpha1 D)
- CACNB2 (calcium voltage-gated channel auxiliary subunit beta 2)
- CACNG4 (calcium voltage-gated channel auxiliary subunit gamma 4)
- CACNG5 (calcium voltage-gated channel auxiliary subunit gamma 5)
- CAPN6 (calpain 6)
- CARMIL1 (capping protein regulator and myosin 1 linker 1)
- CCKBR (cholecystokinin B receptor)
- CCL5 (C-C motif chemokine ligand 5)
- CCNA2 (cyclin A2)
- CCND2 (cyclin D2)
- CCT6A (chaperonin containing TCP1 subunit 6A)
- CD163 (CD163 molecule)
- CD44 (CD44 molecule (IN blood group))
- CD58 (CD58 molecule)
- CD86 (CD86 molecule)
- CDK13 (cyclin dependent kinase 13)
- CDK5R1 (cyclin dependent kinase 5 regulatory subunit 1)
- CDKN2A (cyclin dependent kinase inhibitor 2A)
- CDYL (chromodomain Y like)
- CEP85 (centrosomal protein 85)
- CFH (complement factor H)
- CHCHD7 (coiled-coil-helix-coiled-coil-helix domain containing 7)
- CHIT1 (chitinase 1)
- CHMP6 (charged multivesicular body protein 6)
- CHST3 (carbohydrate sulfotransferase 3)
- CLDN15 (claudin 15)
- CLEC16A (C-type lectin domain containing 16A)
- CMPK1 (cytidine/uridine monophosphate kinase 1)
- COPZ1 (coat protein complex I subunit zeta 1)
- CPED1 (cadherin like and PC-esterase domain containing 1)
- CPNE3 (copine 3)
- CREBL2 (cAMP responsive element binding protein like 2)
- CRIM1 (cysteine rich transmembrane BMP regulator 1)
- CTBP2 (C-terminal binding protein 2)
- CTRB2 (chymotrypsinogen B2)
- CTSS (cathepsin S)
- CYP51A1 (cytochrome P450 family 51 subfamily A member 1)
- DAG1 (dystroglycan 1)
- DCTD (dCMP deaminase)
- DHRS12 (dehydrogenase/reductase 12)
- DICER1 (dicer 1, ribonuclease III)
- DKC1 (dyskerin pseudouridine synthase 1)
- DLGAP4 (DLG associated protein 4)
- DMWD (DM1 locus, WD repeat containing)
- DNAJC7 (DnaJ heat shock protein family (Hsp40) member C7)
- DPM2 (dolichyl-phosphate mannosyltransferase subunit 2, regulatory)
- DR1 (down-regulator of transcription 1)
- DUSP7 (dual specificity phosphatase 7)
- EDA (ectodysplasin A)
- EHMT1 (euchromatic histone lysine methyltransferase 1)
- EPHA3 (EPH receptor A3)
- EPOR (erythropoietin receptor)
- ERVMER34-1 (endogenous retrovirus group MER34 member 1, envelope)
- F7 (coagulation factor VII)
- FBXO24 (F-box protein 24)
- FCER1G (Fc epsilon receptor Ig)
- FRS2 (fibroblast growth factor receptor substrate 2)
- FUT6 (fucosyltransferase 6)
- GNL3L (G protein nucleolar 3 like)
- GOLGA1 (golgin A1)
- GRB10 (growth factor receptor bound protein 10)
- GRWD1 (glutamate rich WD repeat containing 1)
- HEMK1 (HemK methyltransferase 1, mitochondrial release factors N(5)-glutamine)
- HNF4G (hepatocyte nuclear factor 4 gamma)
- HRH4 (histamine receptor H4)
- HSPH1 (heat shock protein family H (Hsp110) member 1)
- IGHM (immunoglobulin heavy constant mu)
- KCNK5 (potassium two pore domain channel subfamily K member 5)
- KCTD14 (potassium channel tetramerization domain containing 14)
- KDM5A (lysine demethylase 5A)
- KIAA1549L (KIAA1549 like)
- LAP3 (leucine aminopeptidase 3)
- MAP3K4 (mitogen-activated protein kinase kinase kinase 4)
- MAP7D1 (MAP7 domain containing 1)
- MBOAT7 (membrane bound acylglycerophosphatidylinositol O-acyltransferase MBOAT7)
- MELK (maternal embryonic leucine zipper kinase)
- MINDY1 (MINDY lysine 48 deubiquitinase 1)
- MTF2 (metal response element binding transcription factor 2)
- NEU2 (neuraminidase 2)
- NFIB (nuclear factor I B)
- NOL3 (nucleolar protein 3)
- NOP14-AS1 (NOP14 antisense RNA 1)
- NPPB (natriuretic peptide B)
- NPY (neuropeptide Y)
- ODR4 (odr-4 GPCR localization factor homolog)
- OLFML2B (olfactomedin like 2B)
- PGM1 (phosphoglucomutase 1)
- PIK3R3 (phosphoinositide-3-kinase regulatory subunit 3)
- PLEKHM1 (pleckstrin homology and RUN domain containing M1)
- PRCP (prolylcarboxypeptidase)
- RASA1 (RAS p21 protein activator 1)
- RASGRF1 (Ras protein specific guanine nucleotide releasing factor 1)
- RETREG2 (reticulophagy regulator family member 2)
- RSU1 (Ras suppressor protein 1)
- SLC14A2 (solute carrier family 14 member 2)
- SLC5A6 (solute carrier family 5 member 6)
- SMC1A (structural maintenance of chromosomes 1A)
- TAF7L (TATA-box binding protein associated factor 7 like)
- TFCP2 (transcription factor CP2)
- TOR1A (torsin family 1 member A)
- UGGT1 (UDP-glucose glycoprotein glucosyltransferase 1)
- UTP14A (UTP14A small subunit processome component)
- UTP25 (UTP25 small subunit processome component)
- VCAM1 (vascular cell adhesion molecule 1)
- WHRN (whirlin)
- ZNF586 (zinc finger protein 586)
- ZNF813 (zinc finger protein 813)
- ZNF816 (zinc finger protein 816)
- ZNF821 (zinc finger protein 821)
- ZNF83 (zinc finger protein 83)
- ZNF862 (zinc finger protein 862)
- ZNF91 (zinc finger protein 91)

Down-regulated or lower (191):
ID3, TMCO1, VAMP1, ABCE1, ETAA1, LTF, P2RY13, ABCA1, HAX1, GABRR2, CNPY2, BBLN, DNAJC9, HBB, KIF20B, PIGB, SINHCAF, CMAS, CLEC7A, GAPDH, COL10A1, KCND3, NTRK2, NOS2, CCNT2,
HTR2C, CBFA2T2, CCDC81, EVX1, MSH6, CDC42BPA, NR2F6, DYNC2LI1, PSRC1, CALCA, CDKN2D, BRF2, PRR16, CDHR1, CCS, RIMBP2, NAV2, NPR2, ACTR5, MVB12B, CASP1, YRDC, GPAA1, CXCR4, DYRK1B,
CA4, TSSK2, MTFR1, RPL39L, COL11A1, HNRNPA3, ARID4B, HDAC6, ITGB3BP, RITA1, ADAM28, EYA2, C6orf47, TALDO1, GLOD4, AARSD1, MOG, CACYBP, FGA, ADGRE5, FRMPD4, ABL2, STAMBP, TIMP3, AKT1,
CREB1, CSGALNACT2, EIF5A, VPS72, DMC1, ADGRE3, CRK, ANAPC5, HTR3A, POP4, COPE, CR2, MFNG, ZNF512B, CYTH2, GFPT1, TOP2A, CD55, CAD, HMG20B, BAHD1, KCNA6, NPFFR1, BMP4, CALY,
KIF1C, BTBD3, SPOUT1, CALU, CNOT6, ILK, NRIP3, DTX2, EPAS1, EIF3G, CAMSAP1, AJAP1, EPS8L3, HOXB8, AASDHPPT, PTPN13, GJA5, NCK2, SENP6, DLGAP4, COCH, SGF29, CLINT1, PPP1R13B, CHD4,
ATP2A3, UBE3B, TCF12, CLPX, LSR, MEST, COA1, NRIP2, GRK3, FOXD2, APRT, EAF2, PGRMC1, GYG2, ARHGEF1, ID4, APOBEC3G, ADGRB1, CRYZ, TPD52L2, ARHGAP32, ADCY2, MAP2K2, MTDH, SHB,
PPID, NKAPD1, DUS1L, CYP1A1, DOCK9, TANC2, FBLN1, SRC, APPBP2, BAZ2A, IFNA14, BCLAF1, BHLHE40, RUVBL1, CD207, CRISP3, BTN3A2, BICD2, ESYT1, CHRNA4, COL16A1, ACSL5, GRK2, NOC2L, RLBP1,
GGCX, CHMP2B, CRYBB2P1, AGER, ARHGAP33, GMNN, CTNND1, H2BC12, RPAP1, METRN, CILP, AICDA, ICA1, DUSP4, CCNP, ALX3

Set: CPC017 NPC 24H-vorinostat-10.0
